Organism: Homo sapiens
Source: Enrichr library LINCS L1000 Chem Pert
Set type: genes differentially expressed after treatment with a drug or compound
Resource: https://clue.io/

Up-regulated or higher (93):
- DST (dystonin)
- TEDC2 (tubulin epsilon and delta complex 2)
- NPY (neuropeptide Y)
- DHRS7 (dehydrogenase/reductase 7)
- ATP6V1D (ATPase H+ transporting V1 subunit D)
- LETM1 (leucine zipper and EF-hand containing transmembrane protein 1)
- DCTD (dCMP deaminase)
- DUSP1 (dual specificity phosphatase 1)
- PATJ (PATJ crumbs cell polarity complex component)
- ATP6V0A1 (ATPase H+ transporting V0 subunit a1)
- BNIP3 (BCL2 interacting protein 3)
- SEC61A2 (SEC61 translocon subunit alpha 2)
- BAX (BCL2 associated X, apoptosis regulator)
- CRYGA (crystallin gamma A)
- ZNF451 (zinc finger protein 451)
- HSPG2 (heparan sulfate proteoglycan 2)
- GNAI3 (G protein subunit alpha i3)
- LAMA3 (laminin subunit alpha 3)
- PGM1 (phosphoglucomutase 1)
- BRCA2 (BRCA2 DNA repair associated)
- CRH (corticotropin releasing hormone)
- CCND2 (cyclin D2)
- PPP3CB (protein phosphatase 3 catalytic subunit beta)
- GHR (growth hormone receptor)
- CAPN9 (calpain 9)
- ELOC (elongin C)
- TAF7L (TATA-box binding protein associated factor 7 like)
- HTR5A (5-hydroxytryptamine receptor 5A)
- KIF18B (kinesin family member 18B)
- CALM1 (calmodulin 1)
- BCL6 (BCL6 transcription repressor)
- CIB2 (calcium and integrin binding family member 2)
- C10orf95 (chromosome 10 open reading frame 95)
- SESN1 (sestrin 1)
- RAB3GAP2 (RAB3 GTPase activating non-catalytic protein subunit 2)
- NR0B1 (nuclear receptor subfamily 0 group B member 1)
- CEP72 (centrosomal protein 72)
- ALG8 (ALG8 alpha-1,3-glucosyltransferase)
- TAF9B (TATA-box binding protein associated factor 9b)
- OAS1 (2'-5'-oligoadenylate synthetase 1)
- APOE (apolipoprotein E)
- MXI1 (MAX interactor 1, dimerization protein)
- MELK (maternal embryonic leucine zipper kinase)
- FBXO42 (F-box protein 42)
- NUDCD3 (NudC domain containing 3)
- COCH (cochlin)
- GORASP2 (golgi reassembly stacking protein 2)
- TRPM3 (transient receptor potential cation channel subfamily M member 3)
- CRYGC (crystallin gamma C)
- COL18A1 (collagen type XVIII alpha 1 chain)
- PRNP (prion protein (Kanno blood group))
- BAP1 (BRCA1 associated deubiquitinase 1)
- GRN (granulin precursor)
- ARG2 (arginase 2)
- KLHL26 (kelch like family member 26)
- ALDH1L1 (aldehyde dehydrogenase 1 family member L1)
- CEBPD (CCAAT enhancer binding protein delta)
- GADD45A (growth arrest and DNA damage inducible alpha)
- ALAS1 (5'-aminolevulinate synthase 1)
- ATP6V0A2 (ATPase H+ transporting V0 subunit a2)
- C5 (complement C5)
- MAP3K4 (mitogen-activated protein kinase kinase kinase 4)
- AAK1 (AP2 associated kinase 1)
- ERBB3 (erb-b2 receptor tyrosine kinase 3)
- PSMD9 (proteasome 26S subunit, non-ATPase 9)
- APAF1 (apoptotic peptidase activating factor 1)
- H2AX (H2A.X variant histone)
- C3orf36 (chromosome 3 putative open reading frame 36)
- CHRNA2 (cholinergic receptor nicotinic alpha 2 subunit)
- CCNA1 (cyclin A1)
- CCDC144A (coiled-coil domain containing 144A)
- PTMA (prothymosin alpha)
- FAM182B (family with sequence similarity 182 member B)
- ITIH4 (inter-alpha-trypsin inhibitor heavy chain 4)
- APOOL (apolipoprotein O like)
- NR3C1 (nuclear receptor subfamily 3 group C member 1)
- IMPDH1 (inosine monophosphate dehydrogenase 1)
- FBXO24 (F-box protein 24)
- CDKN2D (cyclin dependent kinase inhibitor 2D)
- PGRMC1 (progesterone receptor membrane component 1)
- ZNF862 (zinc finger protein 862)
- CDKL3 (cyclin dependent kinase like 3)
- CCNA2 (cyclin A2)
- HMBS (hydroxymethylbilane synthase)
- HAB1
- ACOX1 (acyl-CoA oxidase 1)
- GRK6 (G protein-coupled receptor kinase 6)
- SLC29A1 (solute carrier family 29 member 1 (Augustine blood group))
- KCNQ1 (potassium voltage-gated channel subfamily Q member 1)
- PLSCR2 (phospholipid scramblase 2)
- CLEC16A (C-type lectin domain containing 16A)
- HADHA (hydroxyacyl-CoA dehydrogenase trifunctional multienzyme complex subunit alpha)
- IL17RC (interleukin 17 receptor C)

Down-regulated or lower (117):
- AASDHPPT (aminoadipate-semialdehyde dehydrogenase-phosphopantetheinyl transferase)
- ACO1 (aconitase 1)
- ACTN4 (actinin alpha 4)
- ADAMTS8 (ADAM metallopeptidase with thrombospondin type 1 motif 8)
- ADGRB1 (adhesion G protein-coupled receptor B1)
- ADRB3 (adrenoceptor beta 3)
- AGER (advanced glycosylation end-product specific receptor)
- ALDOB (aldolase, fructose-bisphosphate B)
- ALOX5AP (arachidonate 5-lipoxygenase activating protein)
- ALX3 (ALX homeobox 3)
- ANKRD12 (ankyrin repeat domain 12)
- AP3S2 (adaptor related protein complex 3 subunit sigma 2)
- APEH (acylaminoacyl-peptide hydrolase)
- APOA1 (apolipoprotein A1)
- ARHGAP15 (Rho GTPase activating protein 15)
- ARID3B (AT-rich interaction domain 3B)
- ARID5B (AT-rich interaction domain 5B)
- ASB4 (ankyrin repeat and SOCS box containing 4)
- ATG3 (autophagy related 3)
- ATP2A3 (ATPase sarcoplasmic/endoplasmic reticulum Ca2+ transporting 3)
- ATP6V0D1 (ATPase H+ transporting V0 subunit d1)
- AVPI1 (arginine vasopressin induced 1)
- B3GALT1 (beta-1,3-galactosyltransferase 1)
- BAHCC1 (BAH domain and coiled-coil containing 1)
- BAHD1 (bromo adjacent homology domain containing 1)
- BAZ2A (bromodomain adjacent to zinc finger domain 2A)
- BBS7 (Bardet-Biedl syndrome 7)
- BECN1 (beclin 1)
- BNC2 (basonuclin zinc finger protein 2)
- BTG3 (BTG anti-proliferation factor 3)
- CACNA1I (calcium voltage-gated channel subunit alpha1 I)
- CACNB1 (calcium voltage-gated channel auxiliary subunit beta 1)
- CAMK2B (calcium/calmodulin dependent protein kinase II beta)
- CASP3 (caspase 3)
- CBS (cystathionine beta-synthase)
- CCL5 (C-C motif chemokine ligand 5)
- CD81 (CD81 molecule)
- CDHR1 (cadherin related family member 1)
- CDK5RAP3 (CDK5 regulatory subunit associated protein 3)
- CHD3 (chromodomain helicase DNA binding protein 3)
- CHD7 (chromodomain helicase DNA binding protein 7)
- CLCNKB (chloride voltage-gated channel Kb)
- CLN3 (CLN3 lysosomal/endosomal transmembrane protein, battenin)
- CLPP (caseinolytic mitochondrial matrix peptidase proteolytic subunit)
- CNDP2 (carnosine dipeptidase 2)
- COBLL1 (cordon-bleu WH2 repeat protein like 1)
- COIL (coilin)
- COL4A6 (collagen type IV alpha 6 chain)
- COX5B (cytochrome c oxidase subunit 5B)
- CRB1 (crumbs cell polarity complex component 1)
- CREBBP (CREB binding lysine acetyltransferase)
- CRYZ (crystallin zeta)
- CSNK2A1 (casein kinase 2 alpha 1)
- CSPG5 (chondroitin sulfate proteoglycan 5)
- CSTF2T (cleavage stimulation factor subunit 2 tau variant)
- CTRL (chymotrypsin like)
- CXCR1 (C-X-C motif chemokine receptor 1)
- DAXX (death domain associated protein)
- DCAF8 (DDB1 and CUL4 associated factor 8)
- DDR2 (discoidin domain receptor tyrosine kinase 2)
- DDX3X (DEAD-box helicase 3 X-linked)
- DMAC2L (distal membrane arm assembly component 2 like)
- DNAI2 (dynein axonemal intermediate chain 2)
- DPF2 (double PHD fingers 2)
- DPYSL4 (dihydropyrimidinase like 4)
- DSP (desmoplakin)
- EBP (EBP cholestenol delta-isomerase)
- EHMT1 (euchromatic histone lysine methyltransferase 1)
- ELK4 (ETS transcription factor ELK4)
- EP300 (EP300 lysine acetyltransferase)
- EPS8 (EGFR pathway substrate 8, signaling adaptor)
- ERGIC3 (ERGIC and golgi 3)
- ERLIN1 (ER lipid raft associated 1)
- FAM149B1 (family with sequence similarity 149 member B1)
- FAM234B (family with sequence similarity 234 member B)
- FEV (FEV transcription factor, ETS family member)
- FEZ2 (fasciculation and elongation protein zeta 2)
- FGA (fibrinogen alpha chain)
- FHL1 (four and a half LIM domains 1)
- FPGT (fucose-1-phosphate guanylyltransferase)
- FTSJ1 (FtsJ RNA 2'-O-methyltransferase 1)
- GABRR2 (gamma-aminobutyric acid type A receptor subunit rho2)
- GGCX (gamma-glutamyl carboxylase)
- GM2A (ganglioside GM2 activator)
- HCG4B (HLA complex group 4B)
- HCN2 (hyperpolarization activated cyclic nucleotide gated potassium and sodium channel 2)
- HLA-DRA (major histocompatibility complex, class II, DR alpha)
- IFNGR1 (interferon gamma receptor 1)
- IL13RA1 (interleukin 13 receptor subunit alpha 1)
- IL16 (interleukin 16)
- KIF17 (kinesin family member 17)
- LINC01565 (long independently transcribed non-coding RNA 1565)
- MAPKBP1 (mitogen-activated protein kinase binding protein 1)
- METRN (meteorin, glial cell differentiation regulator)
- MST1R (macrophage stimulating 1 receptor)
- MYBL2 (MYB proto-oncogene like 2)
- MYO1F (myosin IF)
- NALF2 (NALCN channel auxiliary factor 2)
- NOP56 (NOP56 ribonucleoprotein)
- NPBWR2 (neuropeptides B and W receptor 2)
- OXA1L (OXA1L mitochondrial inner membrane insertase)
- PAN2 (poly(A) specific ribonuclease subunit PAN2)
- PRR15L (proline rich 15 like)
- RB1 (RB transcriptional corepressor 1)
- SGF29 (SAGA complex associated factor 29)
- SH3BP5 (SH3 domain binding protein 5)
- SMG7-AS1 (SMG7 antisense RNA 1)
- SMNDC1 (survival motor neuron domain containing 1)
- SPAG1 (sperm associated antigen 1)
- ST18 (ST18 C2H2C-type zinc finger transcription factor)
- STAT5B (signal transducer and activator of transcription 5B)
- TGFB1 (transforming growth factor beta 1)
- TMCO1 (transmembrane and coiled-coil domains 1)
- TMEM258 (transmembrane protein 258)
- TXNL4B (thioredoxin like 4B)
- WNT6 (Wnt family member 6)
- ZNF148 (zinc finger protein 148)

Set: CPC014 HEPG2 6H-km 00927-10.0
